CALCA
Homo sapiens, Harmonizome dataset LINCS L1000 CMAP CRISPR Knockout Consensus Signatures

calcitonin-related polypeptide alpha. This gene encodes the peptide hormones calcitonin, calcitonin gene-related peptide and katacalcin by tissue-specific alternative RNA splicing of the gene transcripts and cleavage of inactive precursor proteins. Calcitonin is involved in calcium regulation and acts to regulate phosphorus metabolism. Calcitonin gene-related peptide functions as a vasodilator and as an antimicrobial peptide while katacalcin is a calcium-lowering peptide. Multiple transcript variants encoding different isoforms have been found for this gene.[provided by RefSeq, Aug 2014] (NCBI Entrez Gene Database, 796)

Link: https://ncbi.nlm.nih.gov/gene/796
Set type: gene perturbation
Association: gene-gene associations by differential expression of gene A following perturbation of gene B
Measurement: gene expression by L1000 assay

Increased expression (250):
DCUN1D4, TFRC, RHOB, LTF, H1-2, DLK1, MYBPC1, PIP5K1B, CSTA, ZFP36L2, TARBP1, SLC2A5, GPRC5A, TNNT1, ANOS1, H2AC6, GJA1, SRGN, SCD5, OPHN1, ABLIM1, MLF1, NRCAM, CD58, PALLD,
SPRR3, SIK1, SLN, POLE2, CENPE, ACKR3, NPR3, TIAM1, PPP1R3C, TP53I3, SPINK2, TAL1, GRB7, CHKB, EEF1A2, RAPGEF2, LYZ, RGCC, EFEMP1, FHL1, S100A7, PDLIM5, PLOD2, BPGM, SMPX,
CSF2RB, SERPINB8, ADAM28, CLCN3, TPM2, GUCY2C, SH3BGR, SERPINB9, PTGDS, CHRDL1, CKM, HOPX, KRT19, TTN, SERPINB1, MAP7, DRC9, ADM, ANXA1, LMCD1, MYL1, RGS10, TRIM16, TNNC1, LAMC2,
CARMIL1, CSRP3, MYL2, VLDLR, SLC22A4, PHYH, SKIC8, NUDT4, NEBL, GDI2, MBOAT2, CXCL3, SCRG1, PIM1, NQO2, F3, PAQR6, AGR2, TFDP2, MYOT, ABHD4, USP32P2, TFF1, DMXL1, HEPH,
SPOCK1, COQ8A, DST, MAMLD1, NDRG1, CIAO3, DOK5, GATA2, DKK1, HMGB2, PMP2, SLC15A2, S100A8, SELL, DHDDS, SUB1, MFAP5, CRYAB, SLC2A1, CLU, ANXA3, HLTF, ACTA1, F2RL1, PLSCR4,
MB, AKR1C3, DMD, LEPR, NAP1L3, FERMT1, CAV2, PCNA, CXCL5, PDE4B, ATG14, PRKCQ, STK38L, H2AC25, HPGDS, LXN, PRAME, TRAPPC3, SLC6A8, AKR1B10, LRRC1, CLDND1, SET, TUFT1, CD69,
SH3GL3, TMPRSS11D, PADI2, TSPAN8, CENPU, TSPAN1, CXCL8, ALDH1A1, ENPP4, MEIS1, YPEL5, DPH5, MBNL2, DLD, DNAJC6, SLC25A4, HSPB7, SLC16A1, SULT1C2, MYRF, HILPDA, AFF1, CAV1, CTNNB1, SERPINB6,
CGRRF1, ALDH5A1, STATH, DSC2, NME5, CRIP1, SLC1A1, EVL, MACIR, ATP5F1C, MPO, SERPINA3, DEPP1, CHST2, PTBP2, LTBP1, ITGB4, FZD5, SPINT2, TPD52L1, MUC5B, TPM4, TMSB15A, THEMIS2, SLC5A6,
MAOB, KLHL41, ZNF185, SORBS1, S100A9, ZNF423, PPBP, COL10A1, FGFR4, CCNG2, STON1, RASSF2, STXBP2, KLF4, TCF7L2, CD52, NHERF1, PF4, COL21A1, NUSAP1, VSNL1, HIPK1, COMMD3, AHNAK2, TKTL1,
STAM, BNIP3L, IVNS1ABP, HMGCS1, KCNN4, SLC4A4, TCAF1, TCTN2, CBR4, NEDD9, COX6A2, SLC26A3, ZSCAN31, STX2, HACD1, PI3, ATP1A2, ABCG2, ADO, MATN2, ST6GALNAC2, RCAN1, TMEM168, STOM, CXCR4

Decreased expression (250):
TFPI2, SLIT2, MGLL, CXCL14, TPBG, AUTS2, CHP1, CD44, CD81, GNG11, NPY1R, PLIN2, SPRY2, AZGP1, TIMP1, RNASE1, MMP2, SLC43A3, GNAS, PLS3, HOXC6, TRIM44, RBPMS, HMOX1, ZNF91,
LY6E, ACSL1, FGFR1, GNA11, P2RX5, S100A11, ACP5, CTSC, TGFBI, ZFP36L1, PSMD2, GOLT1B, DNAJC3, SLCO1B3, QPCT, ZBTB16, A2M, PLAT, BCHE, CPM, CHI3L1, DYNLL1, BRD4, ANPEP, SFRP1,
TMEM176B, PHLDA1, IARS2, SNAI2, LAMP1, SCNN1A, MEIS2, PARP2, XPNPEP1, SH3BGRL3, SMARCC2, DENND2D, GAREM1, FBXO21, ALOX15B, AP2A2, SLC27A3, IRX5, SLC75A1, CFB, NUCB2, GLS2, AQP3, SST, HOXC10,
RGS16, NAV2, TGFBR2, EPHX1, ARF3, NIBAN1, PDE2A, EGR3, ABCB1, PURA, DNAJA3, PDGFD, PDHX, BST2, ABHD6, NSDHL, AP3D1, GRIA2, IFI30, SRPRA, SLBP, CLEC2B, ADGRL2, CCDC92, TNFRSF10B,
ADGRF5, ADAM10, STUB1, POU2AF1, KRT5, NELL1, SECTM1, SLC7A8, FKBP11, RAP2A, ECM1, IL1R1, CYP4B1, LGALS3, TNS2, TXNDC9, LMAN1, NIT1, PDIA4, ISL1, LCE2B, CHAC1, CHN2, EMP2, CD9,
FZD6, ACTN4, CD79A, COL6A2, PPL, BCAP31, HOMER1, HOXB6, LRPAP1, LRRC41, GTF2I, CLTA, NELFA, SLC2A6, SLCO3A1, ZNF395, GSR, YWHAB, THAP11, CDIPT, TUBB6, ARG1, CHD4, MAFB, FGL1,
PPIB, TACSTD2, PDPK1, ALB, NBL1, G0S2, EPHB6, TMEM176A, PPP2CB, UPF3A, PLXNA1, SLC22A1, H1-0, SPINK1, CACNA2D2, ELOVL2, TNFRSF1A, WBP11, E2F2, COL16A1, IFITM1, FKBP2, ABCB4, MT1E, CLEC3B,
VTCN1, GGH, SOBP, NR2F2, NFIC, CPB1, LGALS3BP, ADD3, TPP1, PRR7, PHGDH, NKX2-1, RPS27L, NOSIP, OASL, MAOA, USP47, CAMKK2, CANT1, NECTIN2, STIP1, GSN, LRRC17, KLK5, RUNX3,
KRAS, ANKRD11, HLA-DQA1, AKR1C2, SMAD7, CCL20, TARP, LSP1, LEPROT, IFI44L, USP22, ARL5A, WBP4, IGFBP5, CD163, ST3GAL1, HGF, CTSA, SETD5, PLD3, TGFA, NOP14, C2CD2, SF3B4, PAGE1,
TMEM131, RFX5, DDR2, BRD2, ALCAM, CCL5, FKBP5, S100A4, PTPRN2, C21orf91, ATP5ME, GTF2E2, ETS1, TMEM158, PCSK1, CD22, TUBB2B, HGFAC, PGGHG, MAGED1, DSC1, ADIRF, FGF14, MAP2K1, BEX3
